Silenced gene: TTL
Species: Homo sapiens
Database: CM4AI KOLF21J CRISPRi Gene Perturbation Atlas, Harmonizome

Up-regulated genes (283):
CCDC13, HGD, PLXDC1, XKR3, FAM240C, POTEC, PECAM1, VCL, ASIC1, ZNF764, SCNN1B, SLC27A4, NPC1L1, CPLX2, MRPS17, CALHM3, HIPK4, NAT16, ASIC4, TTC29, FAM153A, OAT, CNTD1, ERVV-2, UQCRQ,
HBA2, AIF1L, ZNF575, IGFBP7, TERB1, FBXO15, GBP4, HCN4, ERF, TMEM143, KLLN, PRDM13, SPMIP3, KASH5, TMEM132E, ITGB4, ENTPD3, ZNF366, CLCF1, SCN3B, GC, CEP70, TMEM215, SCGB3A1, CHRNA6,
THBD, HPSE2, GGACT, SLC22A6, SLC37A2, TTR, GPR132, LRRD1, KIAA1755, GLRA1, RNASE11, AJUBA, ZNHIT2, XKR6, SLC16A11, SDR16C5, CLIP4, WBP4, CTXND2, C8orf82, DUOX2, GIPC3, DYNAP, TTC14, SLC24A5,
MAP3K19, COL9A2, MOGAT1, SIDT1, DYNLT2, ARSA, KLK5, FBXO47, AGT, TRIM29, PSORS1C1, CH25H, LANCL3, ABCA10, TMEM225B, MATCAP2, SPMAP2L, SYTL4, SERPINF2, SNRNP200, TLR8, SMIM41, TGM4, BEAN1, PIWIL3,
SLC10A2, RFPL3, RPL3L, GPR12, APBB1IP, SLC13A3, CLEC4G, CYP2C8, ZNF474, USP34, SMIM31, DCBLD1, LDLRAD2, C4BPA, CRYGB, HSPB9, B3GNT9, ZNF775, TICAM1, PKHD1L1, SPNS3, STPG1, NOBOX, SPATA22, TSGA10IP,
LRTM3, PADI1, CD248, AGAP2, LHX1, CUX1, TRPV3, SAMD7, IHO1, PCDHGA2, P2RX7, PVALEF, MYZAP, APOBEC3G, HLF, GJB5, VWA5B2, CCDC170, UBXN10, CLMN, EXOC1L, GATA5, CREG2, RAD21L1, PLEKHM3,
ZDHHC19, INPP4B, ZPR1, MGA, ERFL, CPA2, CEP20, COXFA4L2, ANKRD12, HAP1, MRC1, UBR4, ABCB1, B3GALT2, LY6K, EIF2S3B, PPP1R16A, CXCR2, KCMF1, FAM161B, ZFP92, C2orf66, SIGLEC11, GABPB2, GOLGA6L9,
INCA1, GIP, ZNF396, FNDC1, HAS1, DGUOK, DSG3, HPX, PCSK9, CPB2, CDHR1, THPO, SCRG1, PABIR1, SMIM43, ZNF524, ROCK1, CHADL, DGCR6, IL18R1, PCDHGA1, ELP2, ATL2, MOG, WDR73,
ADCY7, TUBB1, ADGRG1, OR10R2, CD96, IL21R, ALX1, TEKTIP1, LGALS12, CASQ1, SFTA2, DNAAF1, CEBPA, ODAD1, CAPN11, GARIN1A, RPA1, NFS1, PPEF2, THEM6, SLC5A11, XKRX, UPK1B, SLC7A4, NIM1K,
CLDN5, CXCR5, C17orf113, VWC2L, MTNR1B, FBXO2, PTGER2, CASR, GABRR1, OLFML1, UBE2L5, SH3BP5L, LRRC61, PIWIL4, LYNX1, NXPE1, NLRC4, IL9R, P2RX1, TMPRSS13, CALHM4, CRYBA4, RUMY3, CLASP1, OTOS,
GRXCR2, RNF26, GPT, COL2A1, HPD, C1QTNF2, PAX5, PTH2, FAM187B, NPAS4, IL31RA, STMND1, CD226, POLR2A, TTBK1, ZNF443, GATA3, WDR31, TLR5, SERPINA5, MROH5, MUC13, P2RY6, SHC4, CSPG4,
BRICD5, SQOR, DEPP1, NKPD1, CYP2C18, ZAN, GABRB1, THEMIS
